Organism: Mus musculus
Source: Enrichr library RNAseq Automatic GEO Signatures Mouse
Set type: genes differentially expressed between conditions of a GEO RNA-seq study

Up-regulated or higher (250):
E2f1, Gm10182, Cdc6, Kif22, Ccnb2, Ncapg2, Dnm3, Gns, Phf19, Bard1, Themis2, Smc4, Spdl1, Avil, Fancd2, E2f8, BC030867, Birc5, Gm14176, Adgrg3, Ccne2, Ass1, Nsl1, Upp1, Racgap1,
Cx3cr1, H2-Ab1, Kif2c, Dclk2, Ssr3, Mcm10, Cenpl, Ddah2, Ube2t, Aldh1a2, Fen1, Neil3, Cenpn, Bco1, Zwilch, Mastl, Tpx2, Cd74, Eif3a, Msh5, Shmt1, Kcnn4, Tmpo, Oip5, Galnt3,
Gpx8, Insrr, Kif23, Lmnb1, Wdhd1, Melk, Idi1, Fbxo5, Tppp3, Tk1, E2f7, Cdca8, Pclaf, Cenps, Mcm5, Prr11, Mki67, H2-Eb1, Spag5, Ckap2l, Cdca7, Aurka, Ly86, Cpsf2, Sp110-ps2,
Grhl3, H2-T22, Tube1, Depdc1a, Cenpe, Prim2, Cks1b, Ccne1, Pik3r6, Rpl27rt, Ezh2, Fdps, Tmem106a, Cenpp, Rasl11a, Mcm8, Pitpnm3, Tmem18, Slc7a5, Arhgap11a, Ska1, Hmgb3, Slc11a1, Shcbp1, Il2ra,
Plxdc1, Stil, Ccna2, Sqle, Rad51b, Sgo1, Ckap2, Pask, Psat1, Abcb1b, Kif20a, Hmmr, Usp1, Spc25, Kif4, Cenpf, Mthfd2, Coxfa4l3, Clspn, Eme1, Lig1, Ipo5, Kif11, Gpnmb, Pole2,
Snx10, Cdca2, Pbk, Cdc25c, Dhcr24, Kmt5a, Mms22l, H2-Aa, Fnip2, Gas2l3, Mlf1, Mcm3, Asf1b, Ncaph, Chaf1a, Exo1, Atad2, Mns1, Tnfsf13b, Cdca5, Pimreg, Cit, Alox5ap, Mad2l1, Gm15428,
Smc2, Dhfr, Foxm1, Rad51ap1, Gm10293, Brip1, Enpp4, Mxd3, Tyms, Bora, Cxcr6, Nusap1, Lim2, Gsn, Mis18bp1, Chtf18, Incenp, Pmf1, 4930579G24Rik, Polq, Prc1, Wee1, Prps1, Kif14, Kntc1,
Nuf2, Trip13, Fabp5, Tacc3, Efcab11, Ccnb1, Dlgap5, Atad5, Prmt2ip, Suz12, Slco2a1, Igtp, Anxa4, Cep55, Csprs, Cdc20, Cdkn3, H2-DMb1, Gm8226, Smpdl3b, F2rl2, Nsd2, Med14, Chek1, 2700099C18Rik,
Cenpm, Cenpk, Apol7c, Fas, Rad51, Myo5a, Tmem204, Arhgef39, Gmnn, Ano7, S100a4, Kif20b, Selenoi, Rbbp8, Bub1, Knstrn, Klrg1, Ctps1, Gins1, BC055324, Gbp2, Spc24, Aspm, Adk, Ccdc18,
Top2a, Tada2a, Atxn1, Kpna2, Ncapd2, Esco2, Gm6793, Uck2, Rrm2, Plk1, Art2a, Ly6a, Traip, Cenpi, F2r, Hmgn2, Slc31a1, Naa40, Ska3, Rad54l, Rad54b, Gpsm2, Cdca3, Chaf1b, Aurkb

Down-regulated or lower (250):
Abca1 Abhd16a Abhd6 Abtb3 Adgra3 Akap8l Amacr Angpt1 Ankrd9 Apba3 Apoe Atf6b Atp1a3 Atp2b2 B4galnt1 Bbs2 Bcl7b Bicra Bloc1s5 Bnip3 Ca10 Camk2n1 Cbx7 Cbx8 Ccrl2
Cd1d1 Cd300lf Cd63 Cd83 Cdh22 Cdk2ap2 Ces2c Chl1 Cic Cirbp Clasrp Clec4e Cnpy3 Cog8 Cpne7 Crlf2 Crtam Csf2ra Cuedc1 Cxxc5 Cyp2d22 Cyp4f13 Cyp4f16 D16Ertd472e Ddc
Dhx57 Drap1 Dtx3 Dyrk1b E030037K01Rik Emc9 Enc1 Ephx1 F8a Fbxo10 Fcrl6 Fcrlb Fgfrl1 Fkbp8 Fmo1 Fmo5 Fuz G0s2 Gga1 Gm12543 Gm14125 Gm15854 Gm21909 Gm28308 Gm28374
Gm4956 Gm6085 Gng11 Gpr180 Gpr55 Grtp1 Gstm1 H2-K2 Hibadh Hmg20b Hoxb3 Htra1 Icam4 Ifi208 Ifi213 Ifi44 Ifit3 Ifit3b Il7r Ino80b Insr Irf3 Irs2 Itga5 Izumo1r
Josd2 Jun Junb Kcnk10 Kctd15 Kifc2 Kifc3 Kit Klf6 Klra10 Lamb1 Laptm4b Ldb2 Lman2l Lrch4 Lrig3 Lrrc14 Lrrc25 Ltb Lypla2 Lyplal1 Macrod2 Maf1 Maged1 Map3k11
Marchf9 Mcam Megf8 Mims2 Mon1a Ms4a15 Msl3l2 Nacc2 Ncdn Ncor2 Neurl3 Nfkb2 Nop53 Npepl1 Nphp3 Nr1h2 Nr4a2 Nrbp1 Nrgn Oas1a Oaz2 Otud1 Pbx1 Pbxip1 Pde8a
Pdk2 Pea15a Penk Pex10 Pgp Phactr3 Pick1 Pigp Pik3ip1 Pik3r2 Pitpnm1 Pkd1l1 Pkp2 Plxna3 Ppp1r15a Ppp1r18 Ppt2 Prmt2 Ptprk Rab11fip3 Rab20 Rab3a Rab4a Rab6b Rabac1
Rara Rarg Rbm42 Rnase6 Rnf122 Rnf17 Rnf5 RP24-462N24.2 Samd13 Sbk2 Scg5 Serpine2 Sertad3 Sf3a2 Sgce Sh3bp4 Shfl Slc25a27 Slc25a33 Slc26a11 Slc35e4 Slc39a3 Smg9 Snapc1 Snx15
Snx30 Sqor Syde1 TAZ Tbx6 Tbxa2r Tcf3 Tecpr1 Thap3 Thra Tm6sf2 Tmem115 Tmem121b Tmem191 Tnfsf11 Tnfsf13 Tnfsf14 Tor3a Tpgs1 Trabd2b Trdc Trf Trim11 Tsc22d4 Tspan13
Tspan6 Ttc28 Tulp2 Txndc15 Ubald1 Ugt1a6a Ugt1a6b Ugt1a9 Vat1 Vegfc Vmac Vps72 Xkr6 Ypel3 Zbtb20 Zbtb7b Zfp1002 Zfp219 Zfp362 Zfp36l1 Zfp467 Zfp612 Zfp688 Zfp827 Zhx2

Gene set: Ilc1S Uninfected Toxoplasma Gondii-Infected GSE124313 1
Study: GSE124313
